Gene set: CRCGN013_HEPG2_24H:P19
Species: Homo sapiens
Database: Harmonizome dataset Carcinogenome Chemical Perturbation Carcinogenicity Signatures
Description: 2,4-dinitrotoluene 39.6 um perturbation at 24 h in HEPG2 (Carcinogenome)
Set type: small molecule perturbation
Association: gene-small molecule perturbation associations by differential expression of gene following small molecule perturbation
Measurement: gene expression by L1000 assay

Increased expression (19):
LCN2 ABCC5 RRS1 SSBP2 NUDT9 HLA-DMA MYBL2 SMARCD2 CIAO3 MLLT11 EPHA3 DYRK3 GPATCH8 UGDH TXNRD1 KEAP1 HSPA1A NUP133 ABCB6

Decreased expression (28):
HSD17B11, PKIG, ST6GALNAC2, RAI14, MAPK13, GNAS, DNAJA3, SCAND1, COG7, TARBP1, DHRS7, RGS2, TLCD3A, RPS5, CCNB2, HERPUD1, CRK, TCEAL4, VAT1, RALA, GDPD5, OXA1L, MAP7, RPS4Y1, SNCA,
TLR4, TRAPPC6A, PCNA
